Organism: Homo sapiens
Source: Harmonizome dataset CMAP Signatures of Differentially Expressed Genes for Small Molecules
Set type: small molecule perturbation
Association: gene-small molecule associations by differential expression of gene following small molecule perturbation
Measurement: gene expression by microarray

Increased expression (98):
AAMDC ANKRA2 ATG13 ATG2B ATP9A BCL6 BNIP3L BRD8 BRWD1 BTG1 CBLB CCDC28A CCNG2 CD55 CDK19 CFD CHKB COQ8A CRIPT CYP20A1 DNAJC16 ERMAP FAM149B1 FOXN3 FYN
GADD45A GLS GRB7 H2AC11 H2AC17 H2AC25 H2AC6 H2BC12L H2BC21 H2BC5 H2BC6 H2BC7 H2BC8 H2BC9 H3C10 HBP1 HECA ING4 INSR IRS2 ITPKC KDM3A KDSR KIZ KLF5
KLF7 KLHDC2 KLHL24 LGALS8 MANBA MARF1 MED23 MED9 MINDY1 MNT MXD3 MXD4 MXI1 N4BP2L2 NBR1 NEBL NEDD9 NSD3 NUMA1 OGA PCMTD2 PCYOX1L PINK1 PLPP3 PNRC1
PPP1R15A PXN RBM48 REPS2 RETSAT RNF31 RPS6KA5 RTN2 SLC11A2 SLC35E2A SMPDL3B STON1 TFDP2 TINF2 TMCO6 TXNIP UBE2H VRK3 WDR19 WDR48 YPEL5 ZNF211 ZNF580

Decreased expression (98):
- DBNDD1 (dysbindin domain containing 1)
- TET3 (tet methylcytosine dioxygenase 3)
- PRR7 (proline rich 7, synaptic)
- NABP2 (nucleic acid binding protein 2)
- GATAD2A (GATA zinc finger domain containing 2A)
- ADORA2B (adenosine A2b receptor)
- ABCC6 (ATP binding cassette subfamily C member 6)
- SMAGP (small cell adhesion glycoprotein)
- CCDC86 (coiled-coil domain containing 86)
- PUS7L (pseudouridine synthase 7 like)
- MYD88 (MYD88 innate immune signal transduction adaptor)
- FASTKD1 (FASTK mitochondrial RNA regulator 1)
- WDR46 (WD repeat domain 46)
- GINS1 (GINS complex subunit 1)
- SLC9A1 (solute carrier family 9 member A1)
- PPRC1 (PPARG related coactivator 1)
- ALAS1 (5'-aminolevulinate synthase 1)
- EFNA1 (ephrin A1)
- TP53I3 (tumor protein p53 inducible protein 3)
- SLC25A32 (solute carrier family 25 member 32)
- IMPDH1 (inosine monophosphate dehydrogenase 1)
- UTP20 (UTP20 small subunit processome component)
- CEBPZ (CCAAT enhancer binding protein zeta)
- EHD3 (EH domain containing 3)
- HEATR3 (HEAT repeat containing 3)
- INAVA (innate immunity activator)
- URB2 (URB2 ribosome biogenesis homolog)
- C2CD2 (C2 calcium dependent domain containing 2)
- SLC7A6 (solute carrier family 7 member 6)
- CUTC (cutC copper transporter)
- SH2B2 (SH2B adaptor protein 2)
- P2RY6 (pyrimidinergic receptor P2Y6)
- DDX31 (DEAD-box helicase 31)
- METTL18 (methyltransferase 18, RPL3 N3(tau)-histidine)
- LRRC42 (leucine rich repeat containing 42)
- ZNF593 (zinc finger protein 593)
- HSPA4L (heat shock protein family A (Hsp70) member 4 like)
- FKBP5 (FKBP prolyl isomerase 5)
- PPAN (peter pan homolog)
- BAG2 (BAG cochaperone 2)
- HLA-DRB1 (major histocompatibility complex, class II, DR beta 1)
- CWF19L1 (CWF19 like cell cycle control factor 1)
- FERRY3 (FERRY endosomal RAB5 effector complex subunit 3)
- RRS1 (regulator of ribosome synthesis 1)
- PLEKHO1 (pleckstrin homology domain containing O1)
- MT1HL1 (metallothionein 1H like 1)
- DBR1 (debranching RNA lariats 1)
- DIP2A (DIP2 acetate--CoA ligase A)
- SPAG1 (sperm associated antigen 1)
- MAK16 (MAK16 homolog)
- TLCD3A (TLC domain containing 3A)
- ATAD5 (ATPase family AAA domain containing 5)
- FASTKD5 (FASTK mitochondrial RNA regulator 5)
- MID1IP1 (MID1 interacting protein 1)
- TOE1 (target of EGR1, exonuclease)
- ZNF787 (zinc finger protein 787)
- BRINP3 (BMP/retinoic acid inducible neural specific 3)
- C1orf216 (chromosome 1 open reading frame 216)
- MAT2A (methionine adenosyltransferase 2A)
- STRA13
- FHOD1 (formin homology 2 domain containing 1)
- SUSD4 (sushi domain containing 4)
- GMPS (guanosine monophosphate synthase)
- FA2H (fatty acid 2-hydroxylase)
- CNP (2',3'-cyclic nucleotide 3' phosphodiesterase)
- SFN (stratifin)
- P2RY2 (purinergic receptor P2Y2)
- CHORDC1 (cysteine and histidine rich domain containing 1)
- GJA1 (gap junction protein alpha 1)
- ARMCX5 (armadillo repeat containing X-linked 5)
- CKAP4 (cytoskeleton associated protein 4)
- TRMT61B (tRNA methyltransferase 61B)
- ENDOD1 (endonuclease domain containing 1)
- ATAD2B (ATPase family AAA domain containing 2B)
- MTARC1 (mitochondrial amidoxime reducing component 1)
- NACC2 (NACC family member 2)
- ROBO1 (roundabout guidance receptor 1)
- LRFN4 (leucine rich repeat and fibronectin type III domain containing 4)
- POLE2 (DNA polymerase epsilon 2, accessory subunit)
- PCYT2 (phosphate cytidylyltransferase 2, ethanolamine)
- PRMT7 (protein arginine methyltransferase 7)
- GCC1 (GRIP and coiled-coil domain containing 1)
- MACROH2A2 (macroH2A.2 histone)
- MRPL17 (mitochondrial ribosomal protein L17)
- PHLDA2 (pleckstrin homology like domain family A member 2)
- ARMC7 (armadillo repeat containing 7)
- ZNF574 (zinc finger protein 574)
- UTP18 (UTP18 small subunit processome component)
- HRAS (HRas proto-oncogene, GTPase)
- DNAJA1 (DnaJ heat shock protein family (Hsp40) member A1)
- RAI14 (retinoic acid induced 14)
- METTL16 (methyltransferase 16, RNA N6-adenosine)
- CTPS1 (CTP synthase 1)
- IER3 (immediate early response 3)
- GHR (growth hormone receptor)
- IL10RB (interleukin 10 receptor subunit beta)
- REPIN1 (replication initiator 1)
- EXOSC9 (exosome component 9)

Gene list: LY-294002-1074
